Organism: Homo sapiens
Source: Enrichr library HDSigDB Human 2021
Set type: gene signatures collected for Huntington's disease research
Resource: https://www.hdinhd.org/

Genes (106):
- ABCA7 (ATP binding cassette subfamily A member 7)
- ADCY5 (adenylate cyclase 5)
- AHSA2P (activator of HSP90 ATPase homolog 2, pseudogene)
- ANKRD35 (ankyrin repeat domain 35)
- ANKS1B (ankyrin repeat and sterile alpha motif domain containing 1B)
- ASXL1 (ASXL transcriptional regulator 1)
- BAG6 (BAG cochaperone 6)
- BAIAP2 (BAR/IMD domain containing adaptor protein 2)
- BRINP1 (BMP/retinoic acid inducible neural specific 1)
- CACNB2 (calcium voltage-gated channel auxiliary subunit beta 2)
- CACTIN (cactin, spliceosome C complex subunit)
- CASP3 (caspase 3)
- CASP8AP2 (caspase 8 associated protein 2)
- CCDC117 (coiled-coil domain containing 117)
- CELF1 (CUGBP Elav-like family member 1)
- CEP78 (centrosomal protein 78)
- CHMP4C (charged multivesicular body protein 4C)
- CHN1 (chimerin 1)
- CHRM1 (cholinergic receptor muscarinic 1)
- CKB (creatine kinase B)
- CKLF (chemokine like factor)
- CNR1 (cannabinoid receptor 1)
- COL4A1 (collagen type IV alpha 1 chain)
- DACT1 (dishevelled binding antagonist of beta catenin 1)
- DDIT4L (DNA damage inducible transcript 4 like)
- DHTKD1 (dehydrogenase E1 and transketolase domain containing 1)
- DPP10 (dipeptidyl peptidase like 10)
- DPYSL3 (dihydropyrimidinase like 3)
- EEA1 (early endosome antigen 1)
- EEF1A2 (eukaryotic translation elongation factor 1 alpha 2)
- EHMT2 (euchromatic histone lysine methyltransferase 2)
- EIF4G1 (eukaryotic translation initiation factor 4 gamma 1)
- ELAVL2 (ELAV like RNA binding protein 2)
- EPB41 (erythrocyte membrane protein band 4.1)
- EXD2 (exonuclease 3'-5' domain containing 2)
- FAAP100 (FA core complex associated protein 100)
- FAM107A (family with sequence similarity 107 member A)
- FBXL4 (F-box and leucine rich repeat protein 4)
- GABRA3 (gamma-aminobutyric acid type A receptor subunit alpha3)
- GGACT (gamma-glutamylamine cyclotransferase)
- GNAO1 (G protein subunit alpha o1)
- GPM6B (glycoprotein M6B)
- HAPLN4 (hyaluronan and proteoglycan link protein 4)
- HCN3 (hyperpolarization activated cyclic nucleotide gated potassium channel 3)
- HMGB1 (high mobility group box 1)
- HS6ST3 (heparan sulfate 6-O-sulfotransferase 3)
- HYKK (hydroxylysine kinase)
- IQSEC2 (IQ motif and Sec7 domain ArfGEF 2)
- KCNAB1 (potassium voltage-gated channel subfamily A regulatory beta subunit 1)
- KCNH3 (potassium voltage-gated channel subfamily H member 3)
- KLF11 (KLF transcription factor 11)
- KRT9 (keratin 9)
- LBHD1 (LBH domain containing 1)
- LRFN4 (leucine rich repeat and fibronectin type III domain containing 4)
- MAPK4 (mitogen-activated protein kinase 4)
- MT-CO1 (mitochondrially encoded cytochrome c oxidase I)
- MT-CYB (mitochondrially encoded cytochrome b)
- MT-ND2 (mitochondrially encoded NADH dehydrogenase 2)
- MT-ND6 (mitochondrially encoded NADH dehydrogenase 6)
- MYO5C (myosin VC)
- MYT1L (myelin transcription factor 1 like)
- NEDD4L (NEDD4 like E3 ubiquitin protein ligase)
- NR4A2 (nuclear receptor subfamily 4 group A member 2)
- OTX1 (orthodenticle homeobox 1)
- PHACTR1 (phosphatase and actin regulator 1)
- PHACTR2 (phosphatase and actin regulator 2)
- PHYHIP (phytanoyl-CoA 2-hydroxylase interacting protein)
- PLD3 (phospholipase D family member 3)
- PLEKHA5 (pleckstrin homology domain containing A5)
- PLK2 (polo like kinase 2)
- PLOD1 (procollagen-lysine,2-oxoglutarate 5-dioxygenase 1)
- POM121 (POM121 transmembrane nucleoporin)
- POM121B (POM121 transmembrane nucleoporin B (pseudogene))
- POM121C (POM121 transmembrane nucleoporin C)
- PPP2R5D (protein phosphatase 2 regulatory subunit B'delta)
- PRKCE (protein kinase C epsilon)
- RAI1 (retinoic acid induced 1)
- RBM15 (RNA binding motif protein 15)
- RNR2 (RNA, ribosomal 45S cluster 2)
- RPRM (reprimo, TP53 dependent G2 arrest mediator homolog)
- SAMD1 (sterile alpha motif domain containing 1)
- SCO1 (synthesis of cytochrome C oxidase 1)
- SEMA7A (semaphorin 7A (JohnMiltonHagen blood group))
- SIK1 (salt inducible kinase 1)
- SLC23A2 (solute carrier family 23 member 2)
- SLC5A5 (solute carrier family 5 member 5)
- SNTB2 (syntrophin beta 2)
- SPNS2 (SPNS lysolipid transporter 2, sphingosine-1-phosphate)
- SREBF2 (sterol regulatory element binding transcription factor 2)
- SRPK1 (SRSF protein kinase 1)
- SRRT (serrate, RNA effector molecule)
- SYT10 (synaptotagmin 10)
- TCTN2 (tectonic family member 2)
- TMEM121B (transmembrane protein 121B)
- TRAF3IP3 (TRAF3 interacting protein 3)
- TRIM46 (tripartite motif containing 46)
- USP6NL (USP6 N-terminal like)
- UTP23 (UTP23 small subunit processome component)
- VWA3A (von Willebrand factor A domain containing 3A)
- WNT8B (Wnt family member 8B)
- YLPM1 (YLP motif containing 1)
- ZBTB18 (zinc finger and BTB domain containing 18)
- ZBTB46 (zinc finger and BTB domain containing 46)
- ZFP36L1 (ZFP36 like 1 zinc finger CCCH-type)
- ZMYND8 (zinc finger MYND-type containing 8)
- ZNF35 (zinc finger protein 35)

Set: Genes Changed In iSPNs Of 3 Mon HdhQ170 Vs HdhQ20 PMID32681824
Study: PMID:32681824
